# Mkd Muc1 Kidney Compares GSE129943 1

Organism: Homo sapiens
Source: Enrichr library RNAseq Automatic GEO Signatures Human
Set type: genes differentially expressed between conditions of a GEO RNA-seq study

Up-regulated or higher (249):
NFIL3, HSPB8, SYNPO, ACSS3, SERTAD2, FBN2, STC2, CAMKK1, EVI2A, RNF24, GPM6A, ELL2, HSD17B14, INSIG1, ALPK3, SELENBP1, IGFN1, SMAD9, ZNF395, TAGLN, BHLHE41, ITIH5, PTGS1, VCAM1, CFI,
FOSL2, FREM2, ERRFI1, EPHB1, C4orf33, GPC6, MAP3K7CL, HK2, GALNT5, CA3, ETS1, DNAJC22, TRIM55, BNIP3L, NFIA, LRP4, CHI3L1, NEGR1, CHD7, MSANTD3, KLHL4, NHERF1, AMPD2, SH2D5, COL1A2,
CORO2B, TSPAN18, PLOD2, GPT2, RNF128, ADA2, SATB1, MMP14, SPX, TNFRSF9, TBX3, FTL, ARG2, ADD3, RHOB, RHOU, TGFBI, ROBO1, HILPDA, MAP1LC3C, ZNF257, IFFO2, APLN, PCDH10, OSMR,
CLEC11A, CDYL2, PHACTR1, CPE, THBS2, CRABP2, ANGPTL4, TUB, HOMER1, ZEB2, NDRG1, INHBA, RARRES2, MFAP5, ECM1, ANK2, UCHL1, COL6A3, HOMER2, RNASET2, PGAP4, MGST1, ENPEP, ANOS1, RAP2A,
SLC15A4, PCDHGA6, GFPT2, HAVCR1, PTGDS, SKAP2, SORCS2, MAN1A1, SLC43A3, FAT2, MMP2, DEPTOR, ADSS1, HSPA12A, CPEB2, WNK4, PGK1, PPP1R3B, INSIG2, CNTN6, SLC2A1, SLC4A4, ROR2, GPNMB, SMIM3,
KALRN, MEIS2, TSPAN5, RADX, LIN7A, SLC7A5, AIF1L, AACS, CPT1C, PRKCE, RPSA, DEPP1, CDK14, RIMS2, THY1, FLNC, B4GALNT1, RORA, AMZ1, S100A2, GLIPR1, ADGRG1, MYO1D, DPP4, C1orf21,
HS3ST3A1, TFPI2, SPARC, COL5A2, SCN2A, PTP4A1, GEM, VAMP5, S100A1, WHAMMP2, LAMA1, MYL9, PROS1, UPP1, GXYLT2, CRISPLD2, SLC7A1, SLC2A3, CYBA, VEGFA, KCNJ15, BMPER, FXYD6, SYT12, NRK,
SLC2A13, DUXAP9, CX3CL1, SLC22A17, COL1A1, RRAGD, ADAM22, CALD1, NAV1, EIF3C, HR, PEX5L, SESN3, CRISPLD1, CTHRC1, ZFP82, GCNT3, NEDD4, ADAMTS1, TBC1D3C, NRXN3, ANKRD37, PLIN2, CDON, ZNF660,
ADM, ATP8A2, CRYAB, EMX2, SCN9A, CDCP1, PLCB1, TGM1, TGFA, PAIP2B, KCTD12, MAPK13, KCNMA1, NGLY1, MXI1, ZNF667, ZNF711, ASPH, GLB1L, RNF130, PPP1R3C, ERO1A, PCDHGB5, FXYD2, GYPC,
MXD1, CHSY1, HLF, FGFRL1, DIPK2A, TMEM98, CA9, SERPINA1, LOX, PFKFB3, RIT1, NID2, COL14A1, EPHA7, GPR137B, BCHE, SH3BP5, MYRF, ZNF516, FN1, ADAM12, FABP5, NPC1, RIPOR3

Down-regulated or lower (250):
ABCB1, AC011043.1, ACAA2, ADAMTS15, ADAMTS7, ADAMTSL3, ADCY3, ADGRG6, AEBP1, AGR2, ALDH1A3, ANK1, ANKRD9, APOBEC3B, APOBEC3G, APOL6, ASS1, ATP1A1, ATP8B1, BIRC3, BST2, C1R, C1S, C3, CACNA2D3,
CALHM2, CAMK2N1, CAVIN2, CCNA1, CCND1, CD14, CD44, CDC42EP3, CDH3, CDH5, CDH6, CELF2, CFB, CHST2, CLDN1, CLDN11, COL6A1, CP, CPT1A, CPVL, CTTNBP2, CXCL1, CXCL5, CXCL6, CYBRD1,
CYFIP2, CYS1, DCLK1, DDX60, DHRS3, DKK1, DPYSL3, DRC10, DUSP6, EFEMP1, EFHD1, EFHD2, EFNB2, ELAVL2, ELF3, EPHA3, EPSTI1, ERAP1, ETHE1, FAM107A, FAM174B, FAM20A, FBLIM1, FBLN1, FBXO32,
FGF18, FGFBP1, FHDC1, FKBP10, FLRT3, FOXE1, FRG1CP, GALNT14, GAS6, GBP2, GBP4, GDA, GPR161, GSTT1, HAS3, HCN2, HELZ2, HERC5, HERC6, HGD, HLA-A, HLA-E, HLA-F, HMGA1, HOXB3,
HOXB4, HOXB6, HOXB7, HOXB8, HOXB9, HOXD10, HOXD3, HOXD8, HOXD9, IFI27, IFI35, IFI44, IFI44L, IFI6, IFIH1, IFIT1, IFIT2, IFIT3, IFITM1, IFITM2, IFITM3, IGFBP2, IL1R1, INAVA, IRAK2,
IRF7, IRF9, ITGB4, JUP, KCNIP3, KLHL13, KMO, KRT19, L1CAM, LAMC2, LARGE2, LGALS3BP, LIMCH1, LIPG, LOC102724560, LOXL4, LPAR1, LRATD2, LRIG1, LY6E, MAL, MALL, MANSC1, MAP3K5, MECOM,
MEST, MFGE8, MGAT3, MGLL, MPZL2, MSLN, MTSS1, MX1, NBL1, NEDD9, NLRC5, NPNT, NPY1R, NR2F1, NT5E, NTN1, NTN4, NTRK2, OAS1, OAS2, OAS3, OASL, OLFML2B, PARP9, PAX6,
PCSK5, PDE1A, PIK3R1, PLAAT4, PLAT, PLCD3, PLK2, PLLP, PLSCR1, PLXND1, PPM1H, PREX1, PRKAB1, PSMB9, PTGIS, RAB3D, RAP1GAP2, RDH10, REC8, RESF1, RFLNB, RIGI, RNF144B, S100A6, SAMD9L,
SAPCD2, SCARA3, SCG2, SCNN1A, SDC2, SEMA3A, SERPING1, SFN, SHISA9, SIPA1L2, SLC8A1, SNED1, SOD3, SORBS1, SORBS2, SPINT2, SPOCK1, SPON1, SRGN, ST8SIA2, STAT1, STMN3, SULF2, SUSD5, TACSTD2,
TAP1, TBC1D8, TBX18, TCIM, TFAP2A, TGM2, THSD4, TIMP3, TM4SF1, TMEM255B, TMOD1, TNFRSF11B, TNFSF10, TOX2, TRHDE, TRIM14, TRIM22, TSC22D1, TSC22D3, TSPAN1, TSPAN2, USP18, USP2, VAV3, XAF1

Study: GSE129943
